Organism: Homo sapiens
Source: Enrichr library LINCS L1000 Chem Pert
Set type: genes differentially expressed after treatment with a drug or compound
Resource: https://clue.io/

Up-regulated or higher (38):
TIPARP, IGHD, MT1G, CCNG2, POLR1D, CDK19, CDC50B, LXN, DDIT4, CPT1A, IRS2, TARP, CD24, CYP1A1, FNBP1, ATP1B1, SHTN1, HES1, APOD, TSKU, MT1X, TXNIP, MT1H, HOPX, HSD17B11,
CYP1B1, MT1F, CEACAM6, RPL31, KRT7, RAB25, MT1E, RFX5, BTG1, SH3YL1, ANXA4, MYC, FGFR2

Down-regulated or lower (39):
CSRP2 TRH CXCL10 PSMB8 CCN1 S100A8 COXFA4L2 TCN1 HSPB8 S100A9 CALD1 PLOD2 SLC39A8 IFRD2 SDC2 GRIA2 CAV2 GNAI1 GAS1 PITX1 HAS2 TAP1 CXCL5 SPP1 FAS
GLIPR1 CAP2 PI3 FHL1 CRYAB GBP1 SERPINA1 PSMB9 NNMT CFB TNC AHNAK2 NPR3 CD36

Set: LJP005 MCF7 24H-linsitinib-0.37
